Organism: Homo sapiens
Source: Enrichr library LINCS L1000 Chem Pert
Set type: genes differentially expressed after treatment with a drug or compound
Resource: https://clue.io/

Up-regulated or higher (89):
ACOT9 ADGRG2 ADM ALDOC APOL6 AQP3 BIRC3 BTG3 CCL20 CCL4 CCL5 CCL8 CD55 CD83 CD8A CDC25A CDC42EP3 CDC7 CEACAM6 CEBPD CEMIP CLU COCH CXCL10 CXCL8
CYTH1 DEPP1 EDN1 EFEMP1 ERAP2 ETS2 F3 FHL2 G0S2 GADD45A GBP1 GCH1 GGH GJA1 GNLY GZMA HCP5 HLA-C HLA-F ICAM1 IDO1 IER5 IFIH1 IL15RA IL2RB
IL32 IRF1 IRS2 LAMP3 LBH MAFF MTSS1 NFKBIA NFKBIB NKG7 OPTN PID1 PKP2 PSMB8 PSMB9 PTGES RASGRP1 RELB RGCC RHOBTB3 RPS4Y1 SERPINA1 SLC2A6 SNAI2 SNHG32
SOD2 TAP1 TCIM TGFB1I1 TMEM176B TNFAIP2 TNFAIP3 TNFRSF9 TRBC1 TRIM16 TRIM29 TSPYL5 TUBB6 ZBTB18

Down-regulated or lower (72):
A2M, ABCC5, AHNAK, AKR1B10, ALCAM, ANK3, ANPEP, APOE, ARG2, ASRGL1, ATP6V1D, AZGP1, CETN2, CLSTN1, CRABP2, DAG1, DIP2C, ECD, ENPP2, ESR1, EZR, GALNT7, GASK1B, GRB14, GSTA1,
HOOK2, HOXC6, HSD17B4, KCTD12, KRT18, LAPTM5, METTL9, MGP, MXRA5, NPDC1, NQO1, NREP, NTS, PFN2, PLK1, PMM2, PRKACB, PRKCD, PRKCZ, PRODH, PTHLH, RABEP2, RBM47, RETREG1, RGS1,
SCGB2A2, SELENBP1, SELENOP, SHTN1, SLC39A6, SLC3A1, SLC6A8, SOX11, SPDEF, SPOCK1, SPTLC2, SRPX, STEAP1, TBC1D9, TFF1, TGFB3, TRPS1, TUBA1A, VAMP8, WWTR1, XBP1, ZMYND8

Set: LJP005 SKBR3 24H-mitoxantrone-0.37
